# ACP1

Organism: Homo sapiens
Source: CM4AI KOLF21J CRISPRi Gene Perturbation Atlas, Harmonizome

Up-regulated genes (255):
PAX3, RGPD5, COX7B2, TP63, SLC25A10, GPRC5D, DLGAP5, JAK1, HTN1, CYP7A1, HJV, MYF6, PAX9, CFAP119, CNPY4, KCNH4, KCNE2, SACK1C, TMEM179, MUSTN1, CYP2A6, CCNA1, UBE2U, LRIG2, TSPAN4,
ZNF648, CXCL14, SREBF1, EBF2, RFX6, ERFL, CPZ, CCDC27, CLEC3A, RASL11A, EZH2, CFB, SHOX2, FEZF2, CETP, MS4A3, BDKRB1, YY2, TCOF1, CHRNB2, BHLHA15, ZBTB16, ZNF99, FNDC8, FXYD3,
ATG9B, CALHM5, TMEM176A, MYO15A, IL16, B3GNT3, PGBD4, KAZALD1, WDR36, KCNK4, OVOL1, GRIP1, DNAJC22, TBC1D2B, ASB15, PCDH20, CATIP, CFAP97D1, ASPG, IL17B, IL18, CCN2, NALF1, EFHB, BHLHE40,
ASCL3, CXCL16, CTRC, LANCL3, RUFY4, TMC2, ASB12, ABCA10, CDC42BPG, C16orf78, QSOX1, PCDHB11, NRSN1, CDK12, RGS2, MRLN, TMT1B, KASH5, CAPN9, LRRC49, ABCG4, CREB3L3, SLC13A2, PAGE4, TWIST2,
TMEM61, COL7A1, HRH4, SYTL4, LY96, BTLA, KCNA6, RAMACL, NES, PYGM, CATSPERZ, CD68, CNTNAP4, GPR26, ASAH2, MAP1LC3C, TMPPE, PDILT, ITGB3, PBOV1, PKD2L1, CPLX1, SPINK9, MUC16, NPIPB7,
RSPH14, AMER2, CEP43, RBM24, SLC38A8, NDOR1, ITPR1, SOD3, MUC6, DHFR, ALX4, CD22, GFY, COMMD1, FNDC7, CTSW, ZNF804B, TMEM200C, VWA3B, NTN5, GRIN1, COX7A1, SLC37A3, TAF7L, MFAP2,
NPIPB8, ENTREP2, ZNF280A, BHLHA9, CA7, CXCR6, APOD, PITX2, SULT1A2, RNF224, CTAG2, ST6GALNAC2, ERFE, POU3F2, PTPRS, PPP1R42, P2RX7, PRB3, PAX2, TNFSF9, PCDHGB1, RETNLB, TAL2, LRRC26, C11orf52,
CALD1, NWD1, ANKRD34A, OR14A2, EDN2, KCTD10, TMEM191C, SLC28A2, BPIFB1, ART4, PDPR, ARID5A, PCDH8, OR11A1, MYBPC3, ACTC1, NLE1, IGFBP1, MYL7, PRSS38, SLC7A13, TRAF3IP3, NUDT18, RPAP1, KLK11,
TOB2, GPC6, HLF, DSG3, GSTT2B, TSPAN1, ZPLD1, CR2, LTBP1, TPPP2, IQSEC2, RTL5, SLC39A13, ACACA, DNAJB13, ASIC4, ALOXE3, SPATA31F1, CBFA2T3, JPH1, CYP4F22, TEX13B, NGEF, C3, POGZ,
ZNF436, ECM1, GDF6, SLC6A1, NAP1L4, USP37, LHX2, RTL9, DNASE2B, OR52K1, CHRND, SEMA4B, BSX, PRMT6, MAB21L2, TEX48, FXR2, NR1I2, EPCIP, CH25H, ANKMY1, SNAI2, FAM90A1, POU2AF1, PECAM1,
TWIST1, CCDC160, FAF1, OVOL3, DCAF4
